Organism: Homo sapiens
Source: Enrichr library LINCS L1000 Chem Pert
Set type: genes differentially expressed after treatment with a drug or compound
Resource: https://clue.io/

Up-regulated or higher (69):
DENND2D, NABP1, COBL, ARL2BP, HNRNPA3, CLIP1, APAF1, FAS, CALCRL, NOX4, NOTCH1, NR0B2, ATAD2, TAOK2, MEIS3P1, ZWINT, FOXC2, CCDC59, TLCD3A, PRCP, HESX1, NPM1, KIF22, DCUN1D4, DSG2,
ASGR2, APBB2, BCLAF1, C5, DLGAP2, FZD1, CLOCK, HFE, PTPN22, FERMT2, CCND1, SEC63, C11orf71, HS2ST1, MAP2K2, BRCA2, MTMR7, APOE, APRT, DECR2, APOC4, NBR1, NPRL3, ZXDB, ANK2,
ARFRP1, CFH, AKR1C2, COA1, NCR3, COL1A1, ATP2B3, GULP1, NPM3, DBH, SYNRG, CALU, AGRN, LSM14A, NR0B1, ARFGEF1, BLOC1S1, ADCK2, ACO2

Down-regulated or lower (34):
AKT3, PCM1, FXYD7, NUS1P3, FSD1, EIF5A, DPY19L2P2, CLEC7A, BCLAF1, POP4, MAPKBP1, RECK, IGF2R, PTPN1, HAVCR1, FKBP14, MTCL1, FBP2, AKT1, HFE, CENPC, ITGB3BP, MAPKAPK2, CASKIN2, ATP6V1D,
SEC22B, DDX3X, ARHGAP33, HBB, DTNA, NPAS2, H3C8, BBIP1, BRAP

Gene set: CPC014 A375 6H-BRD-K83972459-10.0
